Organism: Homo sapiens
Source: CM4AI KOLF21J CRISPRi Gene Perturbation Atlas, Harmonizome

Up-regulated genes (297):
AANAT, ABCA12, ABCC2, ACSL3, ADAT1, ADGRF5, AIG1, AJM1, ALDH3B2, ALOXE3, ANGPTL6, ANKK1, ANPEP, APLP1, APOBEC3G, AQP1, ARHGEF15, ARL2, ARL6IP6, ASB18, ASCL5, ASIC4, ASTL, BANF2, BARX2,
BCL11B, BHMT2, BMP5, BRINP3, C12orf43, C13orf42, C15orf62, C1QTNF9B, C4orf50, C7orf33, C8orf48, CALCA, CBFA2T3, CBLIF, CCL25, CD274, CDCP2, CELF6, CGB7, CHMP2A, CHRM4, CLCNKB, CLDN16, CLEC18B, CLEC4A,
CLEC6A, CLIC5, COMP, COX16, COX4I2, COX6C, COX7C, CPAP, CREM, CSAG2, CSRP3, CSTA, CTF1, CTPS1, CTRB1, CYP2A13, CYP3A4, CYS1, CYSLTR1, DAB1, DAW1, DBT, DDRGK1, DDX27, DEK,
DEPP1, DIRAS3, DNAAF1, DNAI7, DQX1, DSG3, DUS1L, ECE2, EDAR, EFHB, EIF1B, ERCC5, EXOC3L1, EXOC3L2, FAM162A, FAM178B, FCMR, FGF7, FHDC1, FLACC1, FXYD2, GAD1, GAL, GALNT8, GATA6,
GDF15, GET4, GJD4, GNG8, GOLGA8K, GOLM2, GPR151, GPR21, GPR50, GRIK2, H2BC1, H2BW1, H3-4, H3C14, H3C4, H4C15, HAPLN2, HAS1, HBE1, HLA-DPA1, HMGB1, HORMAD2, HTR6, IFIT1B, IL1A,
IL1R2, IL1RN, IQGAP1, IRF8, ITGB3, ITIH4, JAML, JUND, KCNA3, KCND3, KCNRG, KIAA1755, KNG1, KRT17, KRT86, KRTAP13-4, LARGE1, LCP2, LDLRAD2, LIMD2, LMO2, LMOD2, LOC101929614, LOXL2, LRGUK,
LRPAP1, LRR1, LRRC63, LY6G6C, LY86, MAG, MAGEA4, MAL2, MAP1LC3C, MAPK8IP2, MAU2, MB21D2, MCUR1, MS4A13, MSMP, MST1, MTMR8, MUCL3, MYH15, NAA38, NECAB1, NELL1, NF1, NOBOX, NOTCH2NLR,
NPIPA7, NPM2, NQO1, NRP1, NRSN1, NT5C1A, NTSR1, NXPH3, OAZ1, OCSTAMP, OR10A2, OR1C1, OR4M2, OR52I2, OR5H14, OR7A17, OVCH1, PABPC1L2A, PCDHB15, PCDHGB5, PENK, PHOSPHO1, PIK3C2G, PIWIL3, PKNOX1,
PLAAT5, PLCB3, PLCH1, PLK5, PNLIP, PNLIPRP1, PNOC, PRKCE, PROC, PRPS1, PRRX1, PRSS33, PSG3, PSMD14, PXMP4, RAB23, RAB38, RAET1E, RALBP1, RBM10, RBM6, RGCC, RHEX, RHOBTB3, RHOJ,
RIN1, RNF17, RPA4, RPS26, RSAD2, RUFY3, S100A9, SAMD5, SCN10A, SDR9C7, SELENOH, SELL, SEMA4D, SH2D3C, SHISA3, SIGLEC15, SLC25A10, SLC2A7, SLC5A1, SLC5A7, SLC66A1, SLC9A4, SLC9A7, SLCO2B1, SMIM36,
SMIM45, SNRPN, SNTN, SPEF1, SREK1IP1, STOML1, TAF1, TAS2R3, TBC1D25, TCAP, TECRL, TEKT5, TEX46, TMC2, TMEM132C, TMEM190, TMEM272, TMEM40, TMEM53, TMIGD2, TMIGD3, TMPRSS4, TNFRSF19, TNFRSF6B, TNFSF10,
TOX3, TPTE, TRAPPC5, TRIM33, TRPM8, TTC24, UBQLNL, VPREB3, VSX1, VWA5B1, WFDC13, ZC2HC1B, ZC3H11D, ZDHHC21, ZDHHC22, ZNF233, ZNF37A, ZNF506, ZNF534, ZNF596, ZNF705A, ZNF831

Silenced gene: CXorf38
